CFM-1571
Homo sapiens, Enrichr library LINCS L1000 Chem Pert Consensus Sigs

Set type: genes differentially expressed after treatment with a drug or compound
Resource: https://maayanlab.cloud/sigcom-lincs/#/Download

Up-regulated or higher (249):
AAMDC, ACACA, ACAT2, ACOX2, ACSL3, ACTN2, ADD3, ADGRG2, ADH1B, ADO, AEBP1, AGR2, ALDOC, AMACR, APOA1, ARHGAP6, ARL6IP5, ARPP19, ASCL1, ASPN, ATP1A2, ATP6V1B2, ATP6V1D, ATP9A, AZGP1,
BEX3, BMP7, C1R, C1S, C3, C7, CACNA2D2, CANT1, CBFB, CCK, CCL20, CCN1, CCN2, CD52, CD81, CD9, CD99, CDH2, CEACAM5, CEACAM6, CEMIP, CES1, CFB, CFI, CHAC1,
CHI3L1, CHP1, CHRDL1, CLEC11A, CLIC5, CNN3, COL10A1, COL11A1, COL14A1, COMP, COX6C, COX7A1, CRISP3, CSRP1, CST1, CXADR, CYB5A, CYP51A1, DBI, DCN, DES, DHCR24, DHCR7, DPEP1, DPYSL2,
DPYSL3, DUSP4, E2F2, EBP, ECM1, EEF1A2, EIF1AY, ELF3, ELOVL6, EMP1, EMP2, EMP3, ENAH, ERG28, FADS1, FADS2, FAM111A, FASN, FDFT1, FDPS, FILIP1L, G0S2, GABBR1, GABRE, GAD1,
GAS1, GINS1, GPRC5B, GREM1, GSPT2, GSTA4, GYG2, HMGCR, HMGCS1, HP, HPGD, HS3ST2, HSD17B7, ID4, IDH1, IDI1, IFI27, IGFBP2, IKBKE, INHBA, INSIG1, IRS2, KCTD3, KLF2, KLK2,
KLK3, KRT15, KRT19, LBH, LDB3, LDLR, LEF1, LEPROTL1, LGR5, LHFPL6, LIMCH1, LIPA, LPIN1, LRIG1, LRP4, LRRN3, LSS, LUM, LYPD1, MAFB, MDK, MEIS1, MERTK, MGP, MMD,
MME, MMP11, MMP9, MOXD1, MSLN, MSMO1, MXRA5, MYBPC1, MYH10, MYL2, NDFIP1, NDN, NEFH, NELL2, NFE2L3, NKX3-1, NMI, NPY, NPY1R, NSDHL, NSG1, NUSAP1, PAGE4, PANK3, PCGF2,
PDGFRL, PDLIM5, PDZD2, PHLDA1, PHYH, PIP4K2B, PLN, PLSCR4, PLXNA1, PMEPA1, PNPLA3, PPFIBP1, PRRX1, PYCARD, RAD51AP1, RAMP1, RARRES2, RDH11, RESF1, RFNG, RGL1, RHBDF1, ROBO1, RPS4Y1, RPS6KA1,
S100A10, SAMD4A, SC5D, SCD, SCG3, SCML1, SCNN1A, SDCBP, SELENBP1, SEMA5A, SERPINF1, SFRP4, SLC12A2, SLC67A1, SMPX, SORBS1, SORD, SPARC, SPP1, SQLE, SREBF2, SSPN, STEAP1, STXBP2, SULF1,
SYBU, SYNGR3, TBC1D4, TCEAL9, TCIRG1, TFF3, THBS2, THBS4, TIMP3, TM7SF2, TMEM100, TMEM255A, TNNC1, TNNT1, TNS3, TPM2, TRIM38, TSPAN8, TXNDC9, VCL, VTN, WASHC4, WFDC2, ZCCHC24

Down-regulated or lower (243):
ABCG1, ABL1, ACTB, ADA2, ADAM28, ADM, AIM2, AKR1B10, AKR1C1, AKR1C2, AKR1C3, AKR7A3, ALDH18A1, ALDH2, ALDH8A1, ANPEP, AOC1, ARF4, ARHGEF2, ASPA, ATP10D, BAG3, BASP1, BBX, BCL7B,
BLNK, BPGM, BTG1, BZW2, CA12, CA2, CBFA2T3, CD48, CD69, CD86, CD8A, CEP70, CFLAR, CGA, CHST2, CITED2, CLIC2, CLIC4, CNPY3, COL4A5, COL4A6, COTL1, COX7A2L, CPB1, CPS1,
CPVL, CREB3L2, CST7, CTSC, CTSS, CXCL10, CXCL9, CYBA, DEFB1, DKK1, DNAJC12, DNMBP, DRC9, DSE, DUSP1, DUSP2, DVL1, EFHD1, EIF2S3, EIF3A, EIF4G3, EIF5A, ENPP2, EREG, ERLIN1,
ERMP1, EXOSC5, F2RL1, FBN2, FCER1A, FCGBP, FGL2, FMO1, FOSB, FTL, GABRP, GALC, GBF1, GCLC, GCLM, GNA15, GPR183, GSTM3, GUCY1A1, HBD, HERPUD1, HK2, HLA-DQA1, HMG20B, HOXC10,
HPRT1, HSPA4L, HSPA5, HSPA8, IDO1, IFI44L, IFRD1, IKZF1, IL1RN, IMPA2, INAVA, IRF1, IRF8, IVNS1ABP, JCHAIN, KANK1, KAZN, KLF4, KLF6, KLF9, KLHL21, KMO, KPNA2, KRT14, KRT16,
KRT17, KRT5, KRT6A, KRT6B, KRT7, KYNU, LGALS2, LRRC8D, MAN2A1, MAOB, MAP7, MCTP1, MCTP2, MET, MICALL1, MNDA, MT1E, MUC5AC, MYCL, MYOF, NFKB1, NPR3, OXA1L, P2RY14, PABPC4,
PAX6, PBLD, PCCB, PDCD11, PDE1A, PDIA4, PELI1, PER2, PFN2, PHACTR2, PLAAT1, PLAC8, PLAGL1, PLEK, PPIB, PPOX, PPP1R15A, PPP2R5E, PPP4R3A, PROM1, PRTN3, PTGER4, PTP4A1, PTPRN2, RAB11FIP1,
RAB14, RAB32, RCAN1, REXO2, RGCC, RGS1, RGS2, RHOH, RIOX2, RNASE6, RNF167, RRBP1, RRP12, RTN4, S100A2, S100A7, SAT1, SEC13, SERPINA1, SERPINB2, SERTAD2, SGPP1, SHMT2, SIK1, SIRT3,
SLC16A1, SLC1A4, SLC22A4, SLC2A1, SLC38A1, SLC3A1, SLC4A1, SLC4A4, SPATS2L, SPRR1A, SPRR1B, SRC, SRPRA, SSR3, ST18, SUPV3L1, TAP2, TBL1X, TBL2, TES, TGFBI, TIMM9, TLE4, TLK2, TM9SF3,
TMEM176A, TMEM176B, TMEM260, TNFAIP8, TPBG, TPCN1, TPSAB1, TPSB2, TTC39A, TUBB2A, UBE3B, VAMP8, VCAM1, WDR41, XK, ZDHHC6, ZEB1, ZZEF1
